# DNMT1 KO MOUSE GSE27434 CREEDSID GENE 1052 DOWN

Organism: Mus musculus (genes given as human orthologs)
Source: ChEA3 benchmark signatures
Content: genes that go down after a single transcription factor is knocked out, knocked down or overexpressed (GEO study)

Genes (125):
- ABCB9 (ATP binding cassette subfamily B member 9)
- ACRBP (acrosin binding protein)
- ACTN1 (actinin alpha 1)
- ADI1 (acireductone dioxygenase 1)
- ADM (adrenomedullin)
- AFP (alpha fetoprotein)
- AKNA (AT-hook transcription factor)
- APOE (apolipoprotein E)
- ASB3 (ankyrin repeat and SOCS box containing 3)
- ATP8A1 (ATPase phospholipid transporting 8A1)
- ATP8A2 (ATPase phospholipid transporting 8A2)
- BACH2 (BACH transcriptional regulator 2)
- BAZ2B (bromodomain adjacent to zinc finger domain 2B)
- BCAR3 (BCAR3 adaptor protein, NSP family member)
- CCDC163 (CCDC163 homolog)
- CCR8 (C-C motif chemokine receptor 8)
- CD180 (CD180 molecule)
- CD19 (CD19 molecule)
- CD200 (CD200 molecule)
- CD79B (CD79b molecule)
- CD83 (CD83 molecule)
- CD86 (CD86 molecule)
- CD8A (CD8 subunit alpha)
- CD8B (CD8 subunit beta)
- CD99L2 (CD99 molecule like 2)
- CHCHD10 (coiled-coil-helix-coiled-coil-helix domain containing 10)
- CHDH (choline dehydrogenase)
- CHST2 (carbohydrate sulfotransferase 2)
- CLK1 (CDC like kinase 1)
- CORO2A (coronin 2A)
- CROCC (ciliary rootlet coiled-coil, rootletin)
- CXCR5 (C-X-C motif chemokine receptor 5)
- DBP (D-box binding PAR bZIP transcription factor)
- DGKE (diacylglycerol kinase epsilon)
- DNASE1L2 (deoxyribonuclease 1 like 2)
- DNMT1 (DNA methyltransferase 1)
- EBF1 (EBF transcription factor 1)
- EEA1 (early endosome antigen 1)
- EGR2 (early growth response 2)
- EIF2AK4 (eukaryotic translation initiation factor 2 alpha kinase 4)
- EPHX1 (epoxide hydrolase 1)
- EPS8L1 (EPS8 signaling adaptor L1)
- FAM174B (family with sequence similarity 174 member B)
- FAM43A (family with sequence similarity 43 member A)
- FOXP3 (forkhead box P3)
- FRAT2 (FRAT regulator of Wnt signaling pathway 2)
- GALNT10 (polypeptide N-acetylgalactosaminyltransferase 10)
- GGNBP2 (gametogenetin binding protein 2)
- GLCCI1 (glucocorticoid induced 1)
- GPATCH4 (G-patch domain containing 4 (gene/pseudogene))
- GPM6B (glycoprotein M6B)
- GZMA (granzyme A)
- GZMK (granzyme K)
- H2AC25 (H2A clustered histone 25)
- H2BC27P (H2B clustered histone 27, pseudogene)
- ID3 (inhibitor of DNA binding 3)
- IFFO2 (intermediate filament family orphan 2)
- IFT80 (intraflagellar transport 80)
- IKZF2 (IKAROS family zinc finger 2)
- IL10 (interleukin 10)
- IL4 (interleukin 4)
- IRAG2 (inositol 1,4,5-triphosphate receptor associated 2)
- IZUMO1R (IZUMO1 receptor, JUNO)
- LCLAT1 (lysocardiolipin acyltransferase 1)
- LIPT1 (lipoyltransferase 1)
- LPIN1 (lipin 1)
- LY6D (lymphocyte antigen 6 family member D)
- LY86 (lymphocyte antigen 86)
- LYL1 (LYL1 basic helix-loop-helix family member)
- MARVELD2 (MARVEL domain containing 2)
- MATK (megakaryocyte-associated tyrosine kinase)
- MATN2 (matrilin 2)
- MCOLN3 (mucolipin TRP cation channel 3)
- MCUB (mitochondrial calcium uniporter dominant negative subunit beta)
- MIB2 (MIB E3 ubiquitin protein ligase 2)
- MS4A1 (membrane spanning 4-domains A1)
- MTMR7 (myotubularin related protein 7)
- NAB2 (NGFI-A binding protein 2)
- NCMAP (non-compact myelin associated protein)
- NLK (nemo like kinase)
- NMNAT3 (nicotinamide nucleotide adenylyltransferase 3)
- NOC2L (NOC2 like nucleolar associated transcriptional repressor)
- NR4A1 (nuclear receptor subfamily 4 group A member 1)
- NRP1 (neuropilin 1)
- NSG2 (neuronal vesicle trafficking associated 2)
- NUP210 (nucleoporin 210)
- PACSIN1 (protein kinase C and casein kinase substrate in neurons 1)
- PDCD1LG2 (programmed cell death 1 ligand 2)
- PDK1 (pyruvate dehydrogenase kinase 1)
- PDS5A (PDS5 cohesin associated factor A)
- PHLDA1 (pleckstrin homology like domain family A member 1)
- PINK1 (PTEN induced kinase 1)
- PPP1R15A (protein phosphatase 1 regulatory subunit 15A)
- PTGER2 (prostaglandin E receptor 2)
- QDPR (quinoid dihydropteridine reductase)
- RAB6B (RAB6B, member RAS oncogene family)
- RDH5 (retinol dehydrogenase 5)
- RELL1 (RELT like 1)
- RGS16 (regulator of G protein signaling 16)
- RGS2 (regulator of G protein signaling 2)
- RHOH (ras homolog family member H)
- RPGRIP1 (RPGR interacting protein 1)
- RPS9 (ribosomal protein S9)
- RYR2 (ryanodine receptor 2)
- SELENBP1 (selenium binding protein 1)
- SESN1 (sestrin 1)
- SFN (stratifin)
- SH3GL3 (SH3 domain containing GRB2 like 3, endophilin A3)
- SMC4 (structural maintenance of chromosomes 4)
- SNX9 (sorting nexin 9)
- SORCS2 (sortilin related VPS10 domain containing receptor 2)
- SOSTDC1 (sclerostin domain containing 1)
- SPIB (Spi-B transcription factor)
- SPRY1 (sprouty RTK signaling antagonist 1)
- SSBP2 (single stranded DNA binding protein 2)
- TBX6 (T-box transcription factor 6)
- TMEM245 (transmembrane protein 245)
- TOB2 (transducer of ERBB2, 2)
- TOX (thymocyte selection associated high mobility group box)
- TSPAN32 (tetraspanin 32)
- TTC28 (tetratricopeptide repeat domain 28)
- WNK1 (WNK lysine deficient protein kinase 1)
- ZC3H12C (zinc finger CCCH-type containing 12C)
- ZFP36L1 (ZFP36 like 1 zinc finger CCCH-type)
- ZMYM1 (zinc finger MYM-type containing 1)
